Organism: Homo sapiens
Source: Enrichr library LINCS L1000 Chem Pert
Set type: genes differentially expressed after treatment with a drug or compound
Resource: https://clue.io/

Up-regulated or higher (62):
ABCC4, ALDH1A1, ALDH3A2, ALOX5AP, BAD, C1S, CA12, CAPN1, CASP7, CELSR1, CFB, CITED2, COBLL1, CRISP3, CXCL5, CYP4B1, DAB2, DPP4, DUSP1, DUSP10, FGFR4, FGG, FOS, FXYD2, FXYD3,
GPATCH8, H1-0, HBB, HMOX1, IL1R1, ITPR1, LBH, LCN2, LTF, MUC1, NAT1, NNMT, NR2F2, P4HTM, PDZK1IP1, PIR, RARRES1, RBPMS, S100P, SCGB2A1, SCNN1A, SEL1L3, SELENBP1, SLC34A2, SLC39A8,
SLC44A4, SLPI, SOD2, TACSTD2, TBC1D9, TCIM, TRAPPC6A, TSPAN12, UGDH, VAT1, WFDC2, ZNF586

Down-regulated or lower (54):
- KIZ (kizuna centrosomal protein)
- ATF5 (activating transcription factor 5)
- ATP1A2 (ATPase Na+/K+ transporting subunit alpha 2)
- NREP (neuronal regeneration related protein)
- CXCL14 (C-X-C motif chemokine ligand 14)
- HPGD (15-hydroxyprostaglandin dehydrogenase)
- PRSS2 (serine protease 2)
- PTPRZ1 (protein tyrosine phosphatase receptor type Z1)
- PHLDA1 (pleckstrin homology like domain family A member 1)
- IER3 (immediate early response 3)
- TSPAN4 (tetraspanin 4)
- RPS4Y1 (ribosomal protein S4 Y-linked 1)
- SPRR1A (small proline rich protein 1A)
- PLAT (plasminogen activator, tissue type)
- GINS1 (GINS complex subunit 1)
- CHIC2 (cysteine rich hydrophobic domain 2)
- SPRY2 (sprouty RTK signaling antagonist 2)
- FOSL1 (FOS like 1, AP-1 transcription factor subunit)
- PRSS3 (serine protease 3)
- S100A7 (S100 calcium binding protein A7)
- CST3 (cystatin C)
- PDLIM1 (PDZ and LIM domain 1)
- PHLDA2 (pleckstrin homology like domain family A member 2)
- FST (follistatin)
- VDAC1 (voltage dependent anion channel 1)
- PTX3 (pentraxin 3)
- S100A2 (S100 calcium binding protein A2)
- RGS5 (regulator of G protein signaling 5)
- RIOX2 (ribosomal oxygenase 2)
- IL13RA2 (interleukin 13 receptor subunit alpha 2)
- SOX11 (SRY-box transcription factor 11)
- ELOVL2 (ELOVL fatty acid elongase 2)
- SOX9 (SRY-box transcription factor 9)
- SPINK4 (serine peptidase inhibitor Kazal type 4)
- NRN1 (neuritin 1)
- SLCO4A1 (solute carrier organic anion transporter family member 4A1)
- AREG (amphiregulin)
- TRIP13 (thyroid hormone receptor interactor 13)
- AP1S2 (adaptor related protein complex 1 subunit sigma 2)
- EIF5 (eukaryotic translation initiation factor 5)
- PRNP (prion protein (Kanno blood group))
- SNX7 (sorting nexin 7)
- FABP5 (fatty acid binding protein 5)
- FABP7 (fatty acid binding protein 7)
- TCF4 (transcription factor 4)
- DKK1 (dickkopf Wnt signaling pathway inhibitor 1)
- DUSP6 (dual specificity phosphatase 6)
- AUTS2 (activator of transcription and developmental regulator AUTS2)
- CYTL1 (cytokine like 1)
- OLFM1 (olfactomedin 1)
- BEX1 (brain expressed X-linked 1)
- KRT6B (keratin 6B)
- HSPD1 (heat shock protein family D (Hsp60) member 1)
- FOXG1 (forkhead box G1)

Gene list: LJP007 HCC515 24H-dacomitinib-0.12
